Organism: Mus musculus
Source: KnockTF
Method: differential expression after knockdown or knockout of a transcription factor or cofactor; direction is not given

Most changed genes, in the source's order (500):
Zfp541, Taf7l, Mlc1, Cdhr2, Tex101, Klhl35, Rgs5, Rad21l, Usp17le, Klhl40, Lancl3, Alyreffm14, Rbm46, Tdrd1, Ebf2, Foxl2os, Cav2, Grm6, Slc25a31, Tex12, Dazl, Sycp2, Tdrd9, Nkx2-2, Cacna2d3,
Spata22, Mov10l1, Alyreffm13, Cd96, Gpr142, Sp6, Ccrl2, Btla, Ddx4, Usp17lb, Il10ra, Ctcfl, Rhox13, Hoxd9, Eva1c, Alpk1, Ctf2, Mpp4, Gm4432, Insm1, Kcne5, Alyreffm16, Hsf5, Wnt5a, Rab40b,
Smad9, Figla, Slc6a11, Col12a1, Tox, Frem1, Izumo2, Lrcol1, Alyreffm9, Paqr9, Slc7a10, Bfsp2, Mael, Ccl3, Alx3, Pcsk2, Prok2, Nr2f2, Arpp21, Nkx2-3, Alyreffm15, 1700047L14Rik, Tex19.2, Gm21293, Ptprt,
Mmp16, Duox2, Foxl2, Ppp1r3d, Nxf2, Slc6a4, Ciita, Clec4e, Prdm13, A230072E10Rik, Tuba3b, Rasef, Ly6k, Slc16a9, Kcns1, Sycp1, Haao, Nav3, Capn9, Tbr1, Tmem200a, Prdm6, Lrrtm2, 2210408F21Rik, D030025P21Rik,
Spata31e4, 1700108F19Rik, Tdrkh, Nfia, Hoxa7, 1700029M20Rik, Fut2b, Pogk, Usp17la, Piwil2, Clic6, Ltb4r2, Hoxd12, Tubb1, Rbpjl, Ntn4, Plek, Cyp2ab1, Gnb3, Lcn2, Fam209, Slc44a5, Sds, Prdm8, Hoxc9,
Lzts1, Ecm2, Kcna5, Prr15, Elfn1, Gypa, Rspo2, Spock3, Gm20554, 9430060I03Rik, Ntm, Mageb4, Dzank1, BC051019, Otud6a, Il1b, Alyreffm10, Mei1, Tcam1, P2rx7, Stk31, Tshr, C3, Mzb1, Cnih3,
Selp, Cimip2a, Slc12a3, Bcl2l10, Myrfl, Lrrc37, Arx, Olig2, Apol10b, Prss43, Fhit, Mir31, Prr16, Sack1c, 2310001H17Rik, Rftn2, Mylk2, Hoxa10, Zfp36l3, Zscan4a, Prr19, Cacnb2, Ptpn20, Zscan4e, Hoxd8,
Wnt8b, Scml4, Sema6a, Sybu, Kcnv2, Dmrt2, Zscan4c, Zscan4b, Fut1, Syce3, Tmem132c, Wnt8a, Tssk3, Fcgr1, Aspn, Sftpd, Cpb2, Cst6, Cdh7, Acmsd, Meig1, Shox2, Tas1r2, Rhoh, Sparcl1,
Gng11, Asic4, Slc2a13, Inpp4b, Ano2, Fat4, Dmbt1, Pcdhb2, Pkdrej, Prkg1, Krt15, 9130008F23Rik, Lactbl1, Abcb5, Dmrtc1b, Atoh1, Trim40, Gm15217, 6430710C18Rik, Prr22, Mir5119, Tcstv2c, Lhb, 4933432G23Rik, AI197445,
Aoc3, Tex11, Henmt1, Cdk14, Hoxc6, Tub, Hoxa11, Adad1, Igfbp5, Cxxc4, Luzp4, Boll, Cdk15, Aqp8, Nlgn3, Grap2, Neurog1, Cyp26c1, Gm4971, Hpse2, Irx5, Krt7, Anks1b, Tex19.1, AU040972,
Adam4, Isl2, Hormad2, Nipal4, Zscan4d, Glis3, Dmrtb1, Atp1a2, Gabra1, Ncf1, Krt27, Pnpla5, Cldn10, Hgd, Inhbc, Tmem163, Mr1, Sla2, Rpe65, Aqp7, Slc10a4, Arhgap6, Cpne4, Abca17, Ccdc27,
Btnl9, Lrrd1, Gucy2c, Pcdhb12, Znrf4, Gpr150, Chrm3, Pcdhb20, Prss45, 9630028B13Rik, Cyp2f2, Tdpoz4, A930017M01Rik, Dcc, Tcl1b2, Slc22a12, Otof, Syndig1l, Csf2rb, Gm10638, Arhgap40, Tmem233, Prdm12, A930019D19Rik, Cd101,
A430035B10Rik, Rdh1, H2-Q2, A230028O05Rik, D030040B21Rik, Adad2, Pramel1, Hs6st2, Ltb4r1, Sp9, Taf9b, Gabra5, Zscan4f, Gata3, Irf2, Serpinb6b, Xlr, Capns2, Tmem92, Fam3b, Tex16, Trpm1, Evx1, Nccrp1, Podn,
Hoxb1, Rnf180, 2810459M11Rik, Arhgap25, Fgf21, Hand2, Dlx1, Dmgdh, Efcab9, Kcnc1, Klf14, BC147527, Pramel3b, 4933431G14Rik, Gm2027, Vmn1r219, Obscn, Fkbp6, Hdac9, Arsb, Sox30, Tex15, Gpr132, Lmx1a, Naalad2,
Spink10, Synpr, Wfdc10, Gm21057, Slc40a1, Cxcl10, Nkx2-9, Matn4, Rassf9, Htr5b, Slc39a2, Fermt1, Hoxd11, Meis1, Perp, Vsnl1, Trim43a, Ano3, Lgi1, Tram1l1, Chrnd, Hormad1, Th, Folh1, Shh,
Ebf3, Crhr1, Slc7a8, Hoxc10, Hoxc5, Bnc1, Gpr143, Sntg1, Il1rl1, Npas2, Cfc1, Lhx4, Adra1d, Postn, Cxcl3, Rph3a, Add2, Slc6a14, Sash3, 5730522E02Rik, Krt25, Kcna6, Ctss, Mrap, BC049762,
Cox7b2, Ccdc69, Glp2r, Hmx2, Krt78, Gdf6, Lypd3, Usp17lc, Atp8b4, Tmc2, Agbl4, Opcml, Hsd3b2, Zar1, Snord34, Gmnc, Zfp352, Tlr5, Hapstr2, Gm16523, E130006D01Rik, Gm12505, Vmn2r90, D830030K20Rik, Gm6225,
Gm16938, 6720483E21Rik, Otx2os1, 1700109G14Rik, Gm4598, Gm17746, Kbtbd13, Cdc42ep2, Irgm2, Pcdhb17, Stox1, Ror1, Hoxa9, Wnt3, Pxdc1, T, Trim75, Mesp2, Kng1, Fam78b, P2rx1, Fam217a, Gm1995, Efna5, Tchh,
Sohlh1, Lct, Itga4, Rbbp8nl, Bhmt2, Cox8c, Glis1, Slc35f1, Gm3086, Nrk, Pdzrn3, Svop, Myh7, Hoxc11, Hoxa2, Osr2, Has2, Wnt10b, Prph2, Slc3a1, Pck1, C8b, Ank1, Ccdc33, Tekt5,
S100a14, 2900005J15Rik, Mir135b, Scarna8, Snord92, Pramel3c, Bmal2, Fam124a, Igtp, Plxdc2, Vopp1, B3gnt3, B430319G15Rik, Casp14, Hoxa3, Ccdc158, Ribc2, Mroh4, Neurod1, Hmgcll1, Asic2, Alcam, Msx3, Fbln7, Col15a1

Perturbed factor: Usp7 (DataSet_11_279)
